# APTO-253_NCI-H460

Organism: Homo sapiens
Source: Harmonizome dataset Tahoe Therapeutics Tahoe 100M Perturbation Atlas
Set type: drug perturbation
Association: gene-drug perturbation associations by differential expression of gene following drug perturbation
Measurement: gene expression by RNA-seq

APTO-253 perturbation in NCI-H460 cell line (Tahoe Therapeutics)

Increased expression (100):
HSP90AA1, KYNU, PM20D1, PDLIM5, COL8A1, COL5A2, TXNRD1, GBE1, AGTPBP1, P3H2, BASP1, CENPF, FTH1, HSPD1, NQO1, CD109, MAP7, ABL2, FTL, ATP2B1, SH3KBP1, EXT1, HERC4, INHBA, ATP1B3,
TOP2A, IRS2, TGFBR1, MKI67, NT5C2, MYOF, RNF19A, ZEB2, NUCKS1, RPL3, PRELID2, DNAJC5, OXSR1, PTMA, WWOX, RPS4X, LSAMP, EZR, NFX1, TENM2, MGST1, EEF1A1, SMOC1, SAMD4A, LGALS3,
DPP10, EEF2, HSPA8, NR4A2, NEK7, MALT1, POTEF, CREB3L2, CTIF, SLC7A11, NTN4, ARIH1, SFPQ, IMMP2L, GPRC5A, PCDH15, RPS2, PCBP2, NPM1, ASTN2, NR4A3, LOC102724023, UGCG, RPL23, ALPK2,
PHLDB2, FBXL7, SLF1, VMP1, CTNNAL1, ANLN, DIAPH3, ELL2, ID2, NRIP1, MACROD2, MFF, SRGAP1, ADARB2, IQGAP1, RPLP1, FAM168A, PRR5L, TXNIP, LMNA, FNIP1, TXN2, TPM3, CBX3, PRKN

Decreased expression (100):
- FN1 (fibronectin 1)
- PSD3 (pleckstrin and Sec7 domain containing 3)
- EFNA5 (ephrin A5)
- VIM (vimentin)
- ADAMTS6 (ADAM metallopeptidase with thrombospondin type 1 motif 6)
- PDE3A (phosphodiesterase 3A)
- MAML3 (mastermind like transcriptional coactivator 3)
- HSPA5 (heat shock protein family A (Hsp70) member 5)
- CDH13 (cadherin 13)
- PCBP3 (poly(rC) binding protein 3)
- DOCK4 (dedicator of cytokinesis 4)
- PDE4D (phosphodiesterase 4D)
- PLCB1 (phospholipase C beta 1)
- CDH11 (cadherin 11)
- TFPI2 (tissue factor pathway inhibitor 2)
- NPAS2 (neuronal PAS domain protein 2)
- AGAP1 (ArfGAP with GTPase domain, ankyrin repeat and PH domain 1)
- NRCAM (neuronal cell adhesion molecule)
- NALF1 (NALCN channel auxiliary factor 1)
- IGFBP3 (insulin like growth factor binding protein 3)
- SEMA3A (semaphorin 3A)
- SMYD3 (SET and MYND domain containing 3)
- PITPNC1 (phosphatidylinositol transfer protein cytoplasmic 1)
- CANX (calnexin)
- SPOCK1 (SPARC (osteonectin), cwcv and kazal like domains proteoglycan 1)
- TM4SF1 (transmembrane 4 L six family member 1)
- MCL1 (MCL1 apoptosis regulator, BCL2 family member)
- TPT1 (tumor protein, translationally-controlled 1)
- STC1 (stanniocalcin 1)
- CD55 (CD55 molecule (Cromer blood group))
- PTPN12 (protein tyrosine phosphatase non-receptor type 12)
- THSD4 (thrombospondin type 1 domain containing 4)
- PYGL (glycogen phosphorylase L)
- HSP90B1 (heat shock protein 90 beta family member 1)
- DYNC1H1 (dynein cytoplasmic 1 heavy chain 1)
- RBMS3 (RNA binding motif single stranded interacting protein 3)
- PGK1 (phosphoglycerate kinase 1)
- NCKAP5 (NCK associated protein 5)
- ZC3HAV1 (zinc finger CCCH-type containing, antiviral 1)
- ESM1 (endothelial cell specific molecule 1)
- ADGRD1 (adhesion G protein-coupled receptor D1)
- MDM2 (MDM2 proto-oncogene)
- GLIS3 (GLIS family zinc finger 3)
- SCD (stearoyl-CoA desaturase)
- CSGALNACT1 (chondroitin sulfate N-acetylgalactosaminyltransferase 1)
- CTSL (cathepsin L)
- CTNND2 (catenin delta 2)
- LAMC1 (laminin subunit gamma 1)
- RPL31 (ribosomal protein L31)
- MAP4K4 (mitogen-activated protein kinase kinase kinase kinase 4)
- RPL37A (ribosomal protein L37a)
- HLA-B (major histocompatibility complex, class I, B)
- CDC42BPA (CDC42 binding protein kinase alpha)
- PDE10A (phosphodiesterase 10A)
- CXCL8 (C-X-C motif chemokine ligand 8)
- MAML2 (mastermind like transcriptional coactivator 2)
- SERPINE2 (serpin family E member 2)
- RPS3 (ribosomal protein S3)
- SLC25A37 (solute carrier family 25 member 37)
- EPB41L3 (erythrocyte membrane protein band 4.1 like 3)
- LAMB1 (laminin subunit beta 1)
- ZMYND8 (zinc finger MYND-type containing 8)
- BZW1 (basic leucine zipper and W2 domains 1)
- SDCCAG8 (SHH signaling and ciliogenesis regulator SDCCAG8)
- RTN1 (reticulon 1)
- WSB1 (WD repeat and SOCS box containing 1)
- DCBLD2 (discoidin, CUB and LCCL domain containing 2)
- MACF1 (microtubule actin crosslinking factor 1)
- PTPRD (protein tyrosine phosphatase receptor type D)
- SHANK2 (SH3 and multiple ankyrin repeat domains 2)
- PRG2 (proteoglycan 2, pro eosinophil major basic protein)
- RPS24 (ribosomal protein S24)
- DOCK5 (dedicator of cytokinesis 5)
- HLA-A (major histocompatibility complex, class I, A)
- IGF2BP3 (insulin like growth factor 2 mRNA binding protein 3)
- ASH1L (ASH1 like histone lysine methyltransferase)
- BCAS3 (BCAS3 microtubule associated cell migration factor)
- FRMD4B (FERM domain containing 4B)
- ITGA2 (integrin subunit alpha 2)
- SEMA3D (semaphorin 3D)
- S100A6 (S100 calcium binding protein A6)
- ASPH (aspartate beta-hydroxylase)
- AP1S3 (adaptor related protein complex 1 subunit sigma 3)
- TBC1D19 (TBC1 domain family member 19)
- ADGRB3 (adhesion G protein-coupled receptor B3)
- PDE4B (phosphodiesterase 4B)
- COL4A6 (collagen type IV alpha 6 chain)
- TIMP1 (TIMP metallopeptidase inhibitor 1)
- NHSL1 (NHS like 1)
- PBX1 (PBX homeobox 1)
- SCN3A (sodium voltage-gated channel alpha subunit 3)
- NTSR1 (neurotensin receptor 1)
- RGS2 (regulator of G protein signaling 2)
- FOXC1 (forkhead box C1)
- WARS1 (tryptophanyl-tRNA synthetase 1)
- CAPN2 (calpain 2)
- HDAC8 (histone deacetylase 8)
- RPS16 (ribosomal protein S16)
- COL4A5 (collagen type IV alpha 5 chain)
- RPS29 (ribosomal protein S29)
